# Econazole_SNU-423

Organism: Homo sapiens
Source: Harmonizome dataset Tahoe Therapeutics Tahoe 100M Perturbation Atlas
Set type: drug perturbation
Association: gene-drug perturbation associations by differential expression of gene following drug perturbation
Measurement: gene expression by RNA-seq

Econazole perturbation in SNU-423 cell line (Tahoe Therapeutics)

Increased expression (100):
- NAMPT (nicotinamide phosphoribosyltransferase)
- HIF1A (hypoxia inducible factor 1 subunit alpha)
- ELL2 (elongation factor for RNA polymerase II 2)
- UGCG (UDP-glucose ceramide glucosyltransferase)
- FN1 (fibronectin 1)
- MXI1 (MAX interactor 1, dimerization protein)
- TOP2A (DNA topoisomerase II alpha)
- RPS4X (ribosomal protein S4 X-linked)
- SPARC (secreted protein acidic and cysteine rich)
- ARRDC3 (arrestin domain containing 3)
- ERRFI1 (ERBB receptor feedback inhibitor 1)
- MT2A (metallothionein 2A)
- ANLN (anillin, actin binding protein)
- MKI67 (marker of proliferation Ki-67)
- PABPC1 (poly(A) binding protein cytoplasmic 1)
- HSP90AB1 (heat shock protein 90 alpha family class B member 1)
- FKBP5 (FKBP prolyl isomerase 5)
- SPAG9 (sperm associated antigen 9)
- KLF6 (KLF transcription factor 6)
- OGA (O-GlcNAcase)
- SDC4 (syndecan 4)
- ZNF292 (zinc finger protein 292)
- SCD (stearoyl-CoA desaturase)
- CTNNB1 (catenin beta 1)
- NPM1 (nucleophosmin 1)
- TPX2 (TPX2 microtubule nucleation factor)
- YBX1 (Y-box binding protein 1)
- ARL6IP1 (ARL6 interacting reticulophagy regulator 1)
- TSC22D2 (TSC22 domain family member 2)
- EIF1 (eukaryotic translation initiation factor 1)
- LAMP2 (lysosome associated membrane protein 2)
- CENPF (centromere protein F)
- HELZ (helicase with zinc finger)
- NUCKS1 (nuclear casein kinase and cyclin dependent kinase substrate 1)
- P4HA1 (prolyl 4-hydroxylase subunit alpha 1)
- ESYT2 (extended synaptotagmin 2)
- KIF4A (kinesin family member 4A)
- WTAP (WT1 associated protein)
- PHLDB2 (pleckstrin homology like domain family B member 2)
- YWHAG (tyrosine 3-monooxygenase/tryptophan 5-monooxygenase activation protein gamma)
- MATR3 (matrin 3)
- NPEPPS (aminopeptidase puromycin sensitive)
- SERINC1 (serine incorporator 1)
- PTMA (prothymosin alpha)
- ITGB1 (integrin subunit beta 1)
- KDM3A (lysine demethylase 3A)
- WDR45B (WD repeat domain 45B)
- NONO (non-POU domain containing octamer binding)
- WSB1 (WD repeat and SOCS box containing 1)
- CKAP5 (cytoskeleton associated protein 5)
- FAM13A (family with sequence similarity 13 member A)
- ERO1A (endoplasmic reticulum oxidoreductase 1 alpha)
- RPS3 (ribosomal protein S3)
- ATP13A3 (ATPase 13A3)
- FHIP1A (FHF complex subunit HOOK interacting protein 1A)
- EZR (ezrin)
- RLF (RLF zinc finger)
- APP (amyloid beta precursor protein)
- NUP58 (nucleoporin 58)
- USP37 (ubiquitin specific peptidase 37)
- RACK1 (receptor for activated C kinase 1)
- MIS18BP1 (MIS18 binding protein 1)
- PNISR (PNN interacting serine and arginine rich protein)
- PCBP2 (poly(rC) binding protein 2)
- UBA6 (ubiquitin like modifier activating enzyme 6)
- FLNB (filamin B)
- SNX3 (sorting nexin 3)
- RNF145 (ring finger protein 145)
- RAI1 (retinoic acid induced 1)
- MORF4L2 (mortality factor 4 like 2)
- ATP2B4 (ATPase plasma membrane Ca2+ transporting 4)
- RB1CC1 (RB1 inducible coiled-coil 1)
- RAB8B (RAB8B, member RAS oncogene family)
- PDK3 (pyruvate dehydrogenase kinase 3)
- SFTPA2 (surfactant protein A2)
- DIAPH3 (diaphanous related formin 3)
- RTN4 (reticulon 4)
- TUBB (tubulin beta class I)
- TMEM41B (transmembrane protein 41B)
- RPS12 (ribosomal protein S12)
- SPTBN1 (spectrin beta, non-erythrocytic 1)
- TTK (TTK protein kinase)
- MT1X (metallothionein 1X)
- PHIP (PHIP subunit of CUL4-Ring ligase complex)
- NUP153 (nucleoporin 153)
- RPS2 (ribosomal protein S2)
- POLR2A (RNA polymerase II subunit A)
- RAB6A (RAB6A, member RAS oncogene family)
- NT5C2 (5'-nucleotidase, cytosolic II)
- TEX10 (testis expressed 10)
- EGLN1 (egl-9 family hypoxia inducible factor 1)
- RNF149 (ring finger protein 149)
- PRR11 (proline rich 11)
- RPS6 (ribosomal protein S6)
- DENND4C (DENN domain containing 4C)
- SET (SET nuclear proto-oncogene)
- KIF11 (kinesin family member 11)
- SMC4 (structural maintenance of chromosomes 4)
- SAA2 (serum amyloid A2)
- CUL4B (cullin 4B)

Decreased expression (100):
- IQCJ-SCHIP1 (IQCJ-SCHIP1 readthrough)
- FRMD4A (FERM domain containing 4A)
- GLIS3 (GLIS family zinc finger 3)
- CD44 (CD44 molecule (IN blood group))
- KCNMA1 (potassium calcium-activated channel subfamily M alpha 1)
- VIM (vimentin)
- CDH13 (cadherin 13)
- HMGA2 (high mobility group AT-hook 2)
- AGAP1 (ArfGAP with GTPase domain, ankyrin repeat and PH domain 1)
- MAGI2 (membrane associated guanylate kinase, WW and PDZ domain containing 2)
- IGFBP3 (insulin like growth factor binding protein 3)
- GRIN2A (glutamate ionotropic receptor NMDA type subunit 2A)
- COL6A3 (collagen type VI alpha 3 chain)
- DST (dystonin)
- PDE10A (phosphodiesterase 10A)
- IMMP2L (inner mitochondrial membrane peptidase subunit 2)
- EXT1 (exostosin glycosyltransferase 1)
- TRIO (trio Rho guanine nucleotide exchange factor)
- SOD2 (superoxide dismutase 2)
- HDAC9 (histone deacetylase 9)
- VCL (vinculin)
- ZSWIM6 (zinc finger SWIM-type containing 6)
- ATXN1 (ataxin 1)
- IL1RAPL1 (interleukin 1 receptor accessory protein like 1)
- FRMPD4 (FERM and PDZ domain containing 4)
- DCBLD2 (discoidin, CUB and LCCL domain containing 2)
- NAV1 (neuron navigator 1)
- SDK1 (sidekick cell adhesion molecule 1)
- ASPH (aspartate beta-hydroxylase)
- NHS (NHS actin remodeling regulator)
- TNS3 (tensin 3)
- GBE1 (1,4-alpha-glucan branching enzyme 1)
- PAPPA (pappalysin 1)
- RAI14 (retinoic acid induced 14)
- DIAPH2 (diaphanous related formin 2)
- EGFR (epidermal growth factor receptor)
- ABCA1 (ATP binding cassette subfamily A member 1)
- AFF3 (ALF transcription elongation factor 3)
- MACF1 (microtubule actin crosslinking factor 1)
- PHLDA1 (pleckstrin homology like domain family A member 1)
- PTPRK (protein tyrosine phosphatase receptor type K)
- TMEM132D (transmembrane protein 132D)
- ZBTB20 (zinc finger and BTB domain containing 20)
- ADAM12 (ADAM metallopeptidase domain 12)
- INTS6 (integrator complex subunit 6)
- FBXL7 (F-box and leucine rich repeat protein 7)
- SMAD3 (SMAD family member 3)
- VCAN (versican)
- VEGFA (vascular endothelial growth factor A)
- TANC2 (tetratricopeptide repeat, ankyrin repeat and coiled-coil containing 2)
- RBMS3 (RNA binding motif single stranded interacting protein 3)
- COL5A1 (collagen type V alpha 1 chain)
- KYNU (kynureninase)
- HSPA5 (heat shock protein family A (Hsp70) member 5)
- ZCCHC7 (zinc finger CCHC-type containing 7)
- ATRX (ATRX chromatin remodeler)
- HIVEP2 (HIVEP zinc finger 2)
- FNDC3B (fibronectin type III domain containing 3B)
- SMYD3 (SET and MYND domain containing 3)
- HSP90B1 (heat shock protein 90 beta family member 1)
- C3 (complement C3)
- SOX5 (SRY-box transcription factor 5)
- CADM1 (cell adhesion molecule 1)
- BICC1 (BicC family RNA binding protein 1)
- RAD51B (RAD51 paralog B)
- LPP (LIM domain containing preferred translocation partner in lipoma)
- RND3 (Rho family GTPase 3)
- UBE2E2 (ubiquitin conjugating enzyme E2 E2)
- EFNA5 (ephrin A5)
- P4HB (prolyl 4-hydroxylase subunit beta)
- AKT3 (AKT serine/threonine kinase 3)
- SFRP1 (secreted frizzled related protein 1)
- SIPA1L1 (signal induced proliferation associated 1 like 1)
- SAMD3 (sterile alpha motif domain containing 3)
- CTSD (cathepsin D)
- MAML2 (mastermind like transcriptional coactivator 2)
- SLC35F3 (solute carrier family 35 member F3)
- RNF213 (ring finger protein 213)
- EXOC4 (exocyst complex component 4)
- VMP1 (vacuole membrane protein 1)
- NABP1 (nucleic acid binding protein 1)
- AHNAK (AHNAK nucleoprotein)
- IER3 (immediate early response 3)
- ZBTB38 (zinc finger and BTB domain containing 38)
- HERC4 (HECT and RLD domain containing E3 ubiquitin protein ligase 4)
- ITGA2 (integrin subunit alpha 2)
- GPC6 (glypican 6)
- ITGA3 (integrin subunit alpha 3)
- EGR1 (early growth response 1)
- RBFOX1 (RNA binding fox-1 homolog 1)
- HLA-B (major histocompatibility complex, class I, B)
- BNC2 (basonuclin zinc finger protein 2)
- SUPT3H (SPT3 homolog, SAGA and STAGA complex component)
- PSD3 (pleckstrin and Sec7 domain containing 3)
- RAB7A (RAB7A, member RAS oncogene family)
- TPM1 (tropomyosin 1)
- PRKCA (protein kinase C alpha)
- NCKAP5 (NCK associated protein 5)
- SLC38A2 (solute carrier family 38 member 2)
- FAM20C (FAM20C golgi associated secretory pathway kinase)
